Silenced gene: PNPLA4
Species: Homo sapiens
Database: CM4AI KOLF21J CRISPRi Gene Perturbation Atlas, Harmonizome

Up-regulated genes (237):
PRSS33, FNDC7, PADI6, IL2RB, NPB, PKHD1, ZNF276, COPA, DOCK7, CIMIP5, RIPOR1, CLEC19A, PROZ, CYP2C18, IQCK, TNFAIP3, CCDC81, LTB, CCDC38, PDE6C, RAB36, TLR8, PAFAH1B2, VMAC, GJA10,
BHLHA15, AVPR1B, AHSG, TMIGD2, EMCN, HTR1B, ROPN1L, GCOM1, FXYD3, FAM107A, RCSD1, STBD1, NLRP12, VWC2L, FBXL16, TMEM86A, BTN1A1, TRH, GAS6, FGF18, ABHD15, PDYN, C16orf86, TMEM100, CYP4B1,
SLC45A2, SPATA22, PYHIN1, FGL1, ADAMTS5, LAT, BAZ2B, ACTC1, RIBC1, HYAL4, CA1, BPTF, OR56B1, CEACAM8, ASB9, ARPC2, UNK, TAPBPL, SYT17, S100A1, VSTM2A, PADI4, UBE2B, AMER3, AREG,
PAX6, DEFB131B, PCDHGA9, FAM3B, ZIC4, NANOS3, TERB1, HSD3B2, CRYBB2, CREB3L3, RIPPLY2, PTGR3, RHEX, PES1, RB1CC1, MGAT4D, GPR151, HCRTR2, NLRP14, TM4SF20, NRIP2, TLN2, TRIM77, SCGB1A1, PKD2L1,
GRM6, TMEM236, VCAN, RPF2, ART1, PLVAP, ZNF396, ZNF713, NAA60, MC5R, C19orf12, TMEM121, NOS3, PNMA8C, SPACA9, SEC22A, RNF39, IL18R1, TMC2, KLHL10, C1orf202, NIM1K, PHF24, CDH15, ASIC4,
ZNF256, ZMYND12, FCGR2A, FGF7, DUOXA1, AIPL1, ADGRA1, KLF1, KIF4B, POLRMT, MISP3, CES1, C11orf65, PARP3, CLNK, PRR18, SYT5, ANKRD33, FUT6, RNF113B, ERMN, PKD1L1, SNX31, TAS2R19, ASCL5,
SGSM1, IL31RA, IFNK, NPIPA5, TMEM278, SYTL4, CD248, AHRR, ACOD1, SYDE1, LCNL1, SLC40A1, PARVG, MED12L, KLK15, THEM5, CFAP61, OVOL3, SYCP1, DMBT1, PPP1R2C, ZEB2, AXDND1, CD1C, PDE1B,
ZNF311, MANEAL, ANKRD63, CRYBA1, DND1, KLK14, SIM2, ACTG2, MC1R, LIF, CFAP47, PEAR1, GRIN3B, HHIPL2, SPATA32, SLA2, ATP4B, BTNL2, PTGS1, SRPK3, APOD, ZSCAN29, APOBEC3H, TLDC2, PDE6G,
SCARA3, TSPAN8, SLC46A3, HIGD2B, GPR26, CGB7, TMPRSS4, LIN7A, ERLN, IZUMO4, ENTPD8, TEKT3, NPY2R, LIPK, GSTM5, CCL5, ATP8B2, C1QL2, NR0B1, BDKRB1, C2CD4D, GIGYF2, MTHFD1L, SPMIP6, EFEMP2,
STXBP2, DNAH5, CCDC138, BTBD19, KLRF1, LRRC32, CYP27B1, FOXG1, GABRR3, CCR4, NPM2, RHEB
